Organism: Homo sapiens
Source: Enrichr library LINCS L1000 Chem Pert Consensus Sigs
Set type: genes differentially expressed after treatment with a drug or compound
Resource: https://maayanlab.cloud/sigcom-lincs/#/Download

Up-regulated or higher (241):
NOTCH2, CD36, L1CAM, TENT4A, AFF1, HMGA1, CHST15, MFSD1, BLVRB, SLC33A1, C3, SEL1L, TBL1XR1, DUSP11, PGD, CXCL6, FECH, RTN4, CAPN1, SFRP1, SLC7A5, GPNMB, DPYSL2, STUB1, NECTIN3,
AKR1C1, PPP1R3C, KIF14, FXYD5, CAV1, SLC38A1, GSE1, FABP4, SEMA3G, FBLN2, FBXW7, IFIT1, LY6E, DCLK1, SLC20A1, FADS1, ADAMTS1, IL6, NELL2, PEX11A, NFE2, MED13, CADPS2, PDZK1, MTF2,
ATP2A3, PIK3C2B, PDGFRL, SC5D, XBP1, VPS28, CD200, ELOVL6, POLG2, KMT2A, SLC43A3, DHCR24, CCR2, SLPI, MEOX1, FCHO1, AQP3, INSIG1, PSAT1, CSTA, FGB, NNMT, RHOBTB3, CARMIL1, INHBE,
HOXC6, ATP6V1C1, CPE, SLC1A5, SERTAD2, LYZ, CYP1B1, SNX7, ATP6V0D1, NR2F6, CXCL2, ZNF232, TNS1, AACS, TNFAIP8, CA2, PTGES, GOT1, SOCS2, SLC31A1, SIRPA, ADGRG6, SLCO4A1, CTSZ, ASXL2,
CST6, EXT1, IFRD2, DNAJC12, UCP2, PPL, DPP4, SLC4A2, PHGDH, ASPH, ASS1, CDH2, CX3CL1, STC2, HSPB8, FUT1, IDH1, FBXO9, ENPEP, ALDH2, RTN2, NFATC3, MAN1A1, MAFB, HYOU1,
PAFAH1B1, MECOM, LSM5, LAMA5, CANX, HMOX1, PWP1, KYNU, FKBP14, XPO7, CEBPB, HNRNPAB, FKBP4, MFAP5, EEF1A2, ASPA, EGLN3, IGFBP4, DAXX, GFPT1, CREB3L2, SST, TRIB3, SLC30A1, GCLM,
CXCL14, FLRT3, PCOLCE2, TNFRSF21, CALML5, QPRT, ITIH5, CBS, NOS3, TIMP1, ADCY1, LMO2, OPN3, ATXN7, ANPEP, CPT1A, CRABP2, IMPA2, SPEN, AKR1C3, WWC1, PRSS8, CFD, S100A14, PQBP1,
NRIP1, EPHB6, TGFBI, PLK2, G6PD, CXCL1, PLEKHA5, PKD2, PLCXD1, ASPM, NAGK, PLXNC1, USP7, TPBG, SCD, FHL1, OLFML3, PLIN2, CMAS, GALNT6, GOLT1B, ARNT2, TFPI, MN1, ADI1,
NUDT9, FGL2, DNMT3B, CCT5, NUPR1, ARG2, SLC2A6, TWIST1, OAS3, PTGS2, CREB1, ACAT2, LGALS3BP, GAL, CDKN2C, NR3C1, PRKCI, GABRE, FXYD2, SERPINF1, MYOF, HSPA1A, DHRS2, MICB, DGKA,
LPCAT1, SASH1, AKR1C2, SEZ6L2, S100A8, CSNK2B, TNFAIP6, PRKCQ, PAPSS2, NLGN4X, TRIM2, HK2, NIT1, PON3, SHB, CXCL12

Down-regulated or lower (245):
ABCG1, ACP6, ACSL5, ACTA2, ADAM28, ADAM9, AGT, AKIRIN1, AKR7A2, AKT3, ALAS1, ALDH1A3, ALOX5AP, AP3M2, APOBEC3G, APOC2, APOO, AQP4, AR, ARAP2, ARHGAP15, ARHGAP26, ARHGDIB, ARPP19, ATF3,
ATP8A1, BCHE, BCL2A1, BIK, BIN1, BPHL, CAB39, CAPN3, CCL4, CCN2, CCND2, CD52, CD69, CD74, CD81, CEACAM5, CEACAM6, CES1, CHCHD7, CHI3L1, CHI3L2, CHL1, CIAO3, CLCA1, CLNS1A,
CNN3, CNR1, COCH, COG7, COL4A5, COLGALT2, CORO2B, CPM, CRYL1, CST7, CXADR, CXCL8, DCAF16, DEPP1, DHTKD1, DKK3, DLK1, DMPK, DRC9, DUSP2, DUSP22, EFNB2, EGR1, EHF, EIF2D,
ELOVL5, ENC1, EPHA4, EPHX2, EYA2, F3, FAIM, FAM107A, FARP2, FERMT1, FGF1, FNTA, FOSL2, GADD45A, GADD45B, GADD45G, GALC, GBP1, GFAP, GGA1, GMFG, GNG7, GPM6A, GPR183, GPX1,
GRIA2, GSAP, GZMA, HDHD5, HES1, HEY1, HLA-A, HLA-DRA, HLA-DRB1, HOPX, HPGD, HS3ST1, HSD11B1, HSD17B6, IER5, IGFBP2, IKBKE, IL2RG, IMPA1, JUNB, KCNQ1, KCTD5, KDM3A, KIF3B, KLF6,
KLF9, KRT20, LAGE3, LAMA3, LAPTM5, LARS2, LCN2, LGR5, LITAF, LY75, LYRM4, MAFF, MAGEA3, MAGEA6, MCCC2, MGP, MMP1, MMP12, MMP9, MRPS16, MS4A4A, MT3, MXRA7, MYB, MYL12A,
MYLK, MYO6, NDRG2, NDUFA3, NENF, NFKB2, NFKBIE, NIPSNAP2, NOP53, NOX1, NRIP3, OVGP1, PAK1, PALLD, PAQR6, PASK, PDGFC, PDGFRA, PDLIM1, PER1, PEX6, PHACTR1, PKIG, PLAUR, PLEKHB1,
PMP2, PNKP, POLB, POSTN, PPP1R13B, PTN, PTPRN2, RALGDS, RAMP1, RARRES1, RBL2, RBM3, RELB, RGCC, RGS1, RHOB, RNASE6, RPL36, RPS4Y1, RPS5, RUBCNL, SAT1, SELENOP, SELENOW, SERPINA3,
SERPINB1, SERPINB6, SFRP4, SHROOM2, SIRT5, SKAP1, SLC26A2, SLC4A4, SLCO2B1, SPA17, SPAG16, SPARCL1, SPINK2, SPP1, SRGN, STK39, SV2A, TBC1D4, TBX3, TCIM, TFF3, TGM2, TKTL1, TMC5, TMEM14B,
TMEM158, TMEM231, TMEM9B, TNFAIP3, TOX3, TRAF5, TRAP1, TREM1, TRPM4, TSPAN8, TUBB2A, UBL3, VSIG4, VWA8, WEE1, WLS, YME1L1, YPEL1, ZBTB18, ZEB1

Set: Mefloquine
